Organism: Mus musculus
Source: Enrichr library RNAseq Automatic GEO Signatures Mouse
Set type: genes differentially expressed between conditions of a GEO RNA-seq study

Up-regulated or higher (247):
1700067K01Rik, 3110070M22Rik, Ackr1, Acr, Actg-ps1, Adamtsl3, Adh1, Ahnak2, Alk, Ankrd55, Anxa5, Ap2a2, Apc, Aqp3, Arl4c, Armcx6, Atp6v0c-ps2, Atraid, Bex1, Bex2, Birc3, Bmp3, Bok, Bscl2, C1qtnf4,
C3ar1, Capn5, Capza1-ps1, Cbln1, Ccdc88b, Ccl21f, Ccl28, Ccr1, Cd14, Cd48, Cdh4, Chil3, Ciart, Cited4, Clec2l, Clec4a3, Cntnap3, Cped1, CR974586.1, Cracd, Crhbp, Crhr2, Ctsd, Ctss, Cyp26b1,
Cyp2f2, Cyp2s1, D830030K20Rik, Dbp, Dhcr24, Dnajb6-ps, Dpysl2, Dpysl3, Dpysl5, Dusp26, Dysf, Elp6, Nbl1, Eya2, Fbll1, Fbxo5, Fcgr3, Fcrl2, Fdps, Fignl2, Fkbp10, Fn1, Frmpd1, Fstl5, Gad2,
Gal3st4, Glb1, Gm10182, Gm10240, Gm10288, Gm10297, Gm10493, Gm13092, Gm13301, Gm13370, Gm13597, Gm14292, Gm14681, Gm14845, Gm15387, Gm15429, Gm15501, Gm16867, Gm17825, Gm18190, Gm19680, Gm2163, GM21967, Gm21970, Gm28437,
Gm28539, Gm28661, Gm3411, Gm3755, Gm4540, Gm4575, Gm5641, Gm5815, Gm5819, Gm5859, Gm6563, Gm6741, Gm7293, Gm7334, Gm7902, Gm8172, Gm8399, Gm8864, Gmds, Gpr84, Gpr85, Grb10, Grik1, Grin3a, Gucy2e,
H2-T10, Hmga1b, Hmgcs1, Hrh3, Ide, Il10ra, Kcnj16, Kcnj8, Klhdc8a, L1cam, Lag3, Lfng, Lgals1, Lhx6, Lingo2, Lrrn4, Lrrc24, Ltc4s, Lypd1, Lypd6b, Lyz2, Marcksl1, Mettl27, Mid1, Mid1-ps1,
Minar2, Mkrn3, Mpeg1, Mrc2, Mx1, Mybpc3, Myh3, Nid1, Nim1k, Nova2, Nphs2, Npy, Nr1d1, Nsdhl, Nwd2, Ogn, Pam, Pcdh17, Pcdhga6, Pcdhga8, Pced1b, Pdyn, Pear1, Penk, Pidd1,
Plac9, Plch1, Pld4, Plxna4, Poldip3, Rbp4, Polr2d, Ppic, Ppp1r26, Prg4, Ptms, Qpctl, Rab27a, Rab3b, Rnps1-ps, Rpl10a-ps1, Rpl17-ps5, Rps12-ps3, Rps13-ps1, Rps18-ps6, Rps2-ps11, Rps2-ps13, Rps7-ps3, Rsph3b, Rxrg, S100a11,
S100a8, S100a9, Serinc4, Serpine1, Spp1, Sik1, Slc16a1, Slc25a18, Slc26a2, Slc26a7, Slc26a8, Slc38a11, Slc47a1, Slc68a2, Slc7a5, Smyd3, Acat2, Spata31f1b, Spats2l, Sst, St3gal1, Stbd1, Syn3, Tcerg1l, Tln2,
Tlr2, Tmem130, Tmem254, Tmem256, Tmem267, Tmsb15b1, Triml1, Tspan4, Ttll9, Twist2, Usp43, Vegfd, Washc1, Wdr95, Wnt4, Wnt7b, Xlr3b, Zbtb8b, Zfp1009, Zfp534, Zfp965

Down-regulated or lower (250):
9330151L19Rik, Abca8a, Abcc4, Abcg3, AC149090.1, Acvrl1, Adcy4, Adgrg6, Aifm3, Akr1d1, Alas2, Aldh1a1, Ankrd63, Arhgef33, Arl15, Atp6v0e, AW146154, Bambi, BC024139, BC030499, Bmal1, Btg3, Bub1b, Cabp7, Capza1,
Card9, Cbfa2t3, Cbr1b, Ccdc122, Ccdc18, Ccdc24, Ccdc88c, Ccnt2, Cd69, Cdc37l1, Cdh24, Cdr1, Cdr2, Cetn4, Chdh, Chrd, Clcn2, Coch, Col15a1, Col16a1, Cramp1, Crocc, Ctnnal1, Cxcl12, Cxcl15,
Cyp2j12, Czib, D3Ertd751e, Ddx55, Dennd6b, Dscaml1, Dstyk, Dync2i1, Dynlt1b, Eda2r, Eml5, Eps8l1, Eps8l2, Ermard, Etnppl, Exosc9, Faap100, Fads6, Fam193b, Fbxo32, Fmn1, Fosb, Foxq1, Ftl1-ps1, Fubp1,
Gabpb1, Gabra2, Gemin4, GM10040, Gm10052, Gm10171, Gm12411, Gm13237, Gm14288, Gm14326, Gm1866, Gm19026, Gm2011, Gm2026, Gm2451, Gm28043, Gm28635, Gm29609, Gm3164, GM42742, Gm4294, Gm45208, Gm4609, Gm5844, Gm6136,
Gm6206, Gm6483, Gm8108, Gm9892, Golm1, Gpr179, Gpr37, Gse1, Guca1b, Gzmm, H2-D1, H2-M6-ps, H2-Q4, H2-T22, H2-T23, H2bc4, Hba-a1, Hbb-bs, Helz2, Hmga1, Hmgn2, Hmmr, Hnrnph1, Hspb2, Ifi203,
Ighm, Igsf9b, Il33, Irf7, Isg20, Itga7, Kank3, Kbtbd12, Elk3, Kcnj14, Kcnt1, Kdm4c, Klk6, Kndc1, Krtcap3, Lamtor3l, Lpar3, Sap25, Lrrc45, Lrrc8d, Lrrk2, Ltk, Ly6c1, Ly6c2, Man2a2,
Man2c1, Map3k6, Map4k2, Mbd6, Mbnl3, Mettl17, Mettl23, Mrps22, Mtdh, Mxra7, Myo9b, Myrf, Naip6, Nat8f7, Nes, Ninj2, Nipal4, Noct, Nos3, Npff, Or10ad1, Otx1, Pcdha7, Pcdhgb7, Pde7a,
Phldb1, Pinx1, Pip5k1b, Pisd-ps1, Pisd-ps2, Pkmyt1, Pla2g4b, Plk5, Plxnd1, Pnpla3, Pogk, Pon2, Prdm5, Ptges3-ps, Pxdn, Rabl2, Rbm8a2, Rgl2, Rnf207, Rnpc3, Robo3, Rpa3, Rps6ka3, Sarnp, Sdf2l1,
Sema3g, Septin4, Serinc2, Serpinb1a, Sfi1, Sfswap, Sh2d5, Six4, Slain1, Slc16a6, Slc26a10, Slc26a11, Sms-ps, Srsf5, Ssc5d, Ssh3, St6galnac2, Stk26, Stkld1, Tbc1d2, Tcp10b, Tex10, Tial1, Tjap1, Tlr3,
Tmem181a, Tmem181b-ps, Tmem44, Tmem63a, Tnfaip6, Togaram2, Ttll4, Tyk2, Umad1, Vmn2r84, Vwa1, Wdfy1, Wnt3, Zbbx, Zbtb32, Zfc3h1, Zfp125, Zfp276, Zfp385c, Zfp456, Zfp69, Zfp692, Zfp950, Zfp971, Zfpm1

Gene list: Autism-Like Social Deficits Shank3-Deficient GSE109328 2
Study: GSE109328
